Organism: Homo sapiens
Source: Harmonizome dataset Tahoe Therapeutics Tahoe 100M Perturbation Atlas
Set type: drug perturbation
Association: gene-drug perturbation associations by differential expression of gene following drug perturbation
Measurement: gene expression by RNA-seq

Increased expression (100):
- LAMB3 (laminin subunit beta 3)
- GPRC5A (G protein-coupled receptor class C group 5 member A)
- HSP90AB1 (heat shock protein 90 alpha family class B member 1)
- AHNAK (AHNAK nucleoprotein)
- KRT17 (keratin 17)
- FAM3C (FAM3 metabolism regulating signaling molecule C)
- EZR (ezrin)
- HSP90B1 (heat shock protein 90 beta family member 1)
- NPM1 (nucleophosmin 1)
- GOLGA4 (golgin A4)
- PCBP2 (poly(rC) binding protein 2)
- PRRC2C (proline rich coiled-coil 2C)
- EIF3A (eukaryotic translation initiation factor 3 subunit A)
- XPO1 (exportin 1)
- RBM25 (RNA binding motif protein 25)
- OGA (O-GlcNAcase)
- SMC4 (structural maintenance of chromosomes 4)
- HIF1A (hypoxia inducible factor 1 subunit alpha)
- TOP2A (DNA topoisomerase II alpha)
- TAF1D (TATA-box binding protein associated factor, RNA polymerase I subunit D)
- NPEPPS (aminopeptidase puromycin sensitive)
- PABPC1 (poly(A) binding protein cytoplasmic 1)
- CKAP5 (cytoskeleton associated protein 5)
- ARHGAP29 (Rho GTPase activating protein 29)
- UGCG (UDP-glucose ceramide glucosyltransferase)
- NUCKS1 (nuclear casein kinase and cyclin dependent kinase substrate 1)
- ECT2 (epithelial cell transforming 2)
- RPS3 (ribosomal protein S3)
- NRIP1 (nuclear receptor interacting protein 1)
- TOP1 (DNA topoisomerase I)
- PTMA (prothymosin alpha)
- SLTM (SAFB like transcription modulator)
- MYO6 (myosin VI)
- HNRNPA2B1 (heterogeneous nuclear ribonucleoprotein A2/B1)
- SREK1 (splicing regulatory glutamic acid and lysine rich protein 1)
- S100A6 (S100 calcium binding protein A6)
- DDIT4 (DNA damage inducible transcript 4)
- ANLN (anillin, actin binding protein)
- DIAPH3 (diaphanous related formin 3)
- KTN1 (kinectin 1)
- RIOK3 (RIO kinase 3)
- HMGB2 (high mobility group box 2)
- LUC7L3 (LUC7 like 3 pre-mRNA splicing factor)
- CENPF (centromere protein F)
- ERRFI1 (ERBB receptor feedback inhibitor 1)
- PTPN14 (protein tyrosine phosphatase non-receptor type 14)
- KRT8 (keratin 8)
- MKI67 (marker of proliferation Ki-67)
- RTN4 (reticulon 4)
- JMJD1C (jumonji domain containing 1C)
- FOSL1 (FOS like 1, AP-1 transcription factor subunit)
- CTNND1 (catenin delta 1)
- LDHA (lactate dehydrogenase A)
- MBNL2 (muscleblind like splicing regulator 2)
- RPL18 (ribosomal protein L18)
- ROCK1 (Rho associated coiled-coil containing protein kinase 1)
- KRT18 (keratin 18)
- UBA6 (ubiquitin like modifier activating enzyme 6)
- CDC27 (cell division cycle 27)
- TPR (translocated promoter region, nuclear basket protein)
- NAMPT (nicotinamide phosphoribosyltransferase)
- APLP2 (amyloid beta precursor like protein 2)
- BZW1 (basic leucine zipper and W2 domains 1)
- B2M (beta-2-microglobulin)
- P4HA1 (prolyl 4-hydroxylase subunit alpha 1)
- MATR3 (matrin 3)
- IRS2 (insulin receptor substrate 2)
- MYH9 (myosin heavy chain 9)
- PCLO (piccolo presynaptic cytomatrix protein)
- HNRNPA1 (heterogeneous nuclear ribonucleoprotein A1)
- CD47 (CD47 molecule)
- NDRG1 (N-myc downstream regulated 1)
- NAV2 (neuron navigator 2)
- DCBLD2 (discoidin, CUB and LCCL domain containing 2)
- EPCAM (epithelial cell adhesion molecule)
- MT2A (metallothionein 2A)
- ITCH (itchy E3 ubiquitin protein ligase)
- PGK1 (phosphoglycerate kinase 1)
- MYOF (myoferlin)
- KDM3A (lysine demethylase 3A)
- PTBP3 (polypyrimidine tract binding protein 3)
- RNF149 (ring finger protein 149)
- MYL6 (myosin light chain 6)
- ATP13A3 (ATPase 13A3)
- ANP32B (acidic nuclear phosphoprotein 32 family member B)
- ELP2 (elongator acetyltransferase complex subunit 2)
- SEPTIN7 (septin 7)
- CBX3 (chromobox 3)
- CD46 (CD46 molecule)
- THOC2 (THO complex subunit 2)
- CANX (calnexin)
- RLF (RLF zinc finger)
- CCNY (cyclin Y)
- MINDY2 (MINDY lysine 48 deubiquitinase 2)
- RNF145 (ring finger protein 145)
- ZFP36L1 (ZFP36 like 1 zinc finger CCCH-type)
- ADAM9 (ADAM metallopeptidase domain 9)
- SKAP2 (src kinase associated phosphoprotein 2)
- MIER1 (MIER1 transcriptional regulator)
- TFDP2 (transcription factor Dp-2)

Decreased expression (100):
TPT1, LMO7, GAPDH, ACTG1, MUC4, FN1, INTS6, ZSWIM6, IGFBP3, FTH1, HERC4, MYO1E, FTL, MUC16, PARP14, RNF213, RPL35A, F3, SVIL, AGAP1, TJP1, ZBTB20, HMGA1, MX1, RAB7A,
SYT14, PLSCR1, MX2, TNFSF10, HLA-B, SULF2, RPS23, INPP4B, RIGI, RPL31, TIMP2, RCOR1, IFIT3, CASK, PLEKHA5, CD44, ABTB2, GOLGB1, HIVEP2, KLF5, ERBIN, SLCO3A1, ADAMTS9, EIF2AK2, MAP3K13,
N4BP2L2, EPSTI1, EGR1, ZDHHC13, SQSTM1, TNFRSF21, SH3KBP1, OXSR1, SP100, RPS10, JARID2, SOX4, RPS15, RPS13, ETV6, VEGFA, GULP1, ZC3HAV1, TPM4, SLC12A2, STAT1, MAML2, HDAC9, LOC102724023, IFI27,
KYNU, C3, WFDC2, NUFIP2, RSAD2, DTX3L, HLA-C, SORBS2, BMPR2, VCL, DNAJA1, PDLIM5, EXT1, ZHX2, ARHGEF3, RAB11FIP1, HNRNPC, PATJ, GNB1, SIK3, EGFR, RPS29, CD55, EPS8, SHANK2

Gene list: Pravastatin (sodium)_Panc 03.27
Pravastatin (sodium) perturbation in Panc 03.27 cell line (Tahoe Therapeutics)
